PRRG3
Homo sapiens, CM4AI KOLF21J CRISPRi Gene Perturbation Atlas, Harmonizome

Up-regulated genes (325):
TNS3, H3C13, TULP2, TSPO2, CHI3L1, PGAP4, COL15A1, WFDC13, TRIM73, TMPPE, EDDM13, LRRIQ4, C19orf84, HTRA4, CDK9, C11orf52, EPHA7, GALNTL5, CACNA1F, SCNN1G, C11orf42, OR56B4, TBC1D3I, ZNF750, MPP4,
SLC49A3, CHCT1, S100B, KCNIP2, SMIM41, PTPRN, SAPCD1, LMOD3, TCP11, KISS1, TREML1, TLR7, LAMP3, CARD9, CD69, CD34, WNT7B, ZNF668, TMEM200C, ACD, PIN4, FKBP6, OR2A7, TNR, PPP4R1,
DRC5, ELSPBP1, RASSF9, PAX6, JAG2, DORIP1, TOMM20, TMIGD3, MGAT4D, CXorf65, PDZRN4, RALGAPA1, CFAP126, HMGB4, HNF1B, ALPK2, TAPBPL, IGIP, LOX, NMUR1, ABCA9, MMP28, RASSF10, HCLS1, USP54,
MMD, CIMIP2B, CCDC17, VWA5B2, FPR1, IL22RA1, SHOX2, LHX6, CLDN23, NAA80, ARL4D, TIMM23B, SLC22A25, ARMCX5-GPRASP2, SFN, RHBDD1, ARRDC4, ELFN1, CIMAP1D, B3GALNT1, LURAP1L, CATSPERH, EMCN, H4C12, NXF2B,
SPEM1, FADS6, RAB25, OLFML1, TMPRSS2, NCMAP, CCDC163, WDR18, TSPAN15, PDE6G, DND1, PRR4, PRSS21, RHOXF1, SMIM24, RASA4, OR14A2, PRODH, SLC23A3, SLC38A6, CELF6, C1orf105, CAMK2B, TRPC3, BTNL2,
TTC22, S100A14, TRPC1, PTH2, SOX30, ZBED8, ERBB3, TMEM278, CFAP299, PRRT1, PHEX, TBC1D3L, CCDC110, SLC6A17, ZNF705D, COL12A1, WFDC6, S100A2, PMCH, CPO, DRP2, B3GNT8, UPK3B, GNA12, PRSS35,
GOLGA6A, HOMEZ, BDKRB1, HLA-DMB, LMO2, SELENON, ANKS4B, H2BC13, COL7A1, GRIN2C, ROM1, RAMP1, TMEM61, EP300, BDP1, SPATA45, G6PC2, BTNL3, CAMK2A, RAB40A, CHMP2A, HMOX2, IFT70A, PDE3A, ASTL,
SLC24A5, WNK4, TLR1, PCDHA5, ZNF70, ZNF446, OR2AG2, CCL3L3, DNAI1, STAB2, DNAH9, TMEM217, PCDH9, RDH12, CYP2E1, ACTL8, PTGER4, ITGAM, OR56A4, ZNF467, IL26, SLC22A13, CA5A, PCDHB14, TRIM68,
MAFA, HLA-G, CNTN3, FMR1, PGBD4, ZIC1, JHY, SUCO, POF1B, AHCYL2, RAB3IL1, ZNF430, SLC6A2, OR51G2, PHF24, PPP1R36, TRIM72, CSTL1, PSTK, TLR10, LINC02798, TRIM15, CTAGE9, F2RL1, MYL5,
ATF4, TEX26, TCF25, CFAP144, GTF2H2C, SERPINB10, CLTRN, RTKN, SCG5, OSGIN2, LYSMD1, PLPP4, SPHK1, ILDR1, ACSL6, ALX4, NRN1L, CNGA4, MID2, DNAJC22, IL32, TMEM39B, PADI4, SNRPC, VWC2L,
MEF2B, CXCL16, OPRL1, APOM, HYCC1, WNT3, CTPS2, TMEM86A, ARSD, LHFPL7, OSBPL8, HIC2, OXGR1, RNF222, SLC39A5, RCOR1, PAX3, CSAG3, SULT1A4, OSBPL7, CFAP61, ART1, SMCO3, MRC1, ASB17,
ZNF99, SLC47A2, MOBP, ADAP2, PLAAT4, DCST2, STRA8, APC, SCRG1, SYCE3, CPT1A, MUCL3, FAM209B, BTN3A3, EBF2, IL11RA, CLIP4, MIX23, COL11A2, INHBA, SLC22A1, E2F2, SIGLEC6, OR51I2, FOXP2,
FCMR, SLC36A2, MLIP, HCRTR2, CST1, SCNN1B, NPIPB8, GDF10, RGPD4, TGFBR3L, EPCIP, DRD5, RAPSN, SLC44A4, RPEL1, TBC1D8, HEATR5B, KCTD7, SHOX, RPL22L1, TNFRSF19, TEX52, FRMD1, RNASEL, C5orf47
